Organism: Homo sapiens
Source: Harmonizome dataset LINCS L1000 CMAP Signatures of Differentially Expressed Genes for Small Molecules
Set type: small molecule perturbation
Association: gene-small molecule associations by differential expression of gene following small molecule perturbation
Measurement: gene expression by L1000 assay

Increased expression (58):
MMP12, CD200, HMGCS1, PSPH, AKR1C2, CRIP2, SPON1, SOX17, CRIP1, AKR1C1, APOLD1, G0S2, ID4, CHI3L1, ANXA1, DDIT4, SCG2, PGD, SEL1L3, FADS2, EFHC1, PPL, CD55, CHAC1, ADAMTS1,
PAX8, INHBA, BHLHE41, MARCHF6, BCR, GJA1, CXCL5, PDGFRL, NMU, BHLHE40, KRT7, TSC22D3, TFPI2, ITM2A, FBLN1, NNMT, ALDH3A2, GALNT1, DPP4, NR4A2, XPO7, TNFAIP6, NEAT1, CRAT, SIK1,
INSIG1, PRUNE1, SCNN1A, LOC100505650, ASMTL, HOOK2, SLC47A1, MLF1

Decreased expression (49):
AZGP1, GALNT6, MTERF3, MSMB, CYP1B1, MYC, FOSL1, DNMBP, THBS1, APOD, BMP4, CRIM1, JCHAIN, TUBB2A, FRZB, RNASE1, EFEMP1, PLK1, CITED2, AK4, ADORA2B, GLIPR1, POU2AF1, HES1, WWP1,
RPL38, SPINK1, COL4A6, SPRY2, DKK1, ALB, TSPAN5, PFN2, SFRP1, FZD7, GPRC5A, TF, CCN2, MYBL1, 1060P11.3, ALCAM, HSPB8, ZBTB38, FABP1, TIPARP, ADRB2, IGFBP2, LTF, HMGA2

Gene set: BRD-K04887706_AKT-inhibitor-1-2_MDAMB231_3_h_10_um
